Set: AK5
Species: Homo sapiens
Database: Harmonizome dataset LINCS L1000 CMAP CRISPR Knockout Consensus Signatures
Description: adenylate kinase 5. This gene encodes a member of the adenylate kinase family, which is involved in regulating the adenine nucleotide composition within a cell by catalyzing the reversible transfer of phosphate groups among adenine nucleotides. This member is related to the UMP/CMP kinase of several species. It is located in the cytosol and expressed exclusively in brain. Alternatively spliced transcript variants encoding distinct isoforms have been identified for this gene. [provided by RefSeq, Jul 2008] (NCBI Entrez Gene Database, 26289)
Link: https://ncbi.nlm.nih.gov/gene/26289
Set type: gene perturbation
Association: gene-gene associations by differential expression of gene A following perturbation of gene B
Measurement: gene expression by L1000 assay

Increased expression (250):
AMIGO2, DNAJA3, SEMA3C, TBX3, SIK1, CYP4B1, KRT17, GPRC5A, ARNT2, MMP12, LIMCH1, MPZL2, PDGFRA, WNT5A, ZNF185, KDM5D, ARHGEF40, S100A2, CDKN1B, ATP9A, FOXF1, COL5A2, TOB1, NOTCH2NLA, GPM6B,
SLC2A10, PMP22, NID1, MMP10, COL4A5, SLC30A1, ID1, PXDN, EFHD1, CFH, SRGN, ADIRF, TGFBI, TM4SF1, ROBO1, CPA3, PHACTR2, ADO, RAPGEF5, ARID4B, DDX21, ZNF217, LAMA5, HK2, RIN2,
WFDC1, CDH11, PCNA, CLU, RUNX3, S100A8, ADH1B, CELSR1, AGTR1, TCN1, EIF1AY, SCGB2A2, KAZN, IL1R1, FBLN1, MLLT11, TNS3, CRIP2, NR2F1, FOXF2, ADGRG6, PAPSS1, SELENBP1, SLC26A2, SLC20A1,
NR2F2, TRIM22, LAMB1, COL4A1, TRPS1, TFRC, CALD1, FKBP4, SNAI2, OXA1L, CP, CFB, FXYD3, SLC6A14, GLCE, FZD2, TTR, SNX1, PTCH1, SORD, ADARB1, C4BPA, DNAJC12, KCNN4, PAWR,
VPS35, SLC31A2, NPY1R, PLCB4, TBX2, FAM13B, TMX4, PCSK6, TFAP2C, HSD17B6, GTF2H2B, ITPRID2, PBX1, LUM, TCIM, AHNAK, MCOLN1, ZBTB20, LEF1, SEC14L1, PIGB, SHB, MIR22HG, SEMA4C, SESN1,
TOX3, ANO1, ATMIN, SUPV3L1, COL10A1, BEX3, DSE, HNMT, MPDZ, PTPN13, SERPINB5, FNDC3B, DMD, MAP7, NOTCH2, C1orf56, CHD9, ISYNA1, PI3, CEP170, COL7A1, SLC38A2, LITAF, LONP2, PAPSS2,
CD46, NEDD4, FBP1, ATP10D, ANOS1, PPIC, KYNU, PLAT, CSAD, COL6A1, DLX2, MEX3C, BST2, CEBPB, PLAU, KLHL9, CD40, CHPT1, ARFGEF2, MBNL2, GSTT1, GLT8D2, MAFB, RASIP1, SRC,
DAAM1, RXYLT1, PDGFRB, JRKL, HSD17B4, ID3, FGFR3, GPX2, IKBKE, RXRA, DCN, ATP6AP1, JCHAIN, SUSD6, SERINC5, PRRC2C, CAAP1, CTSK, SOX9, WWTR1, ZNF532, BCAR3, CSGALNACT2, GNE, TIMP3,
TIA1, EMP2, ZMYND8, TBC1D2B, MCAM, VPS13C, DICER1, KRT81, PLA2G4A, KCTD5, ABCC5, CTNNAL1, SMAD6, CEP57, IL7R, DDX3Y, GABRE, ACKR3, CEACAM7, MMP2, TP63, LRRC1, EIF4G1, MSX1, DMTF1,
TNC, NEMP1, PDZRN3, VAMP1, UGT2B15, DUOX2, HEPH, IFI27, CST6, PRP4K, NKTR, ABHD3, MECOM, HGF, SYNPO, PLXNA1, DPYSL3, PNPLA6, VPS28, COL4A2, SECISBP2L, SDC1, COL9A3, FZD6, MREG

Decreased expression (250):
MEF2C, PRUNE2, AKAP12, EMX2, EFNB2, H1-2, TFPI2, IL17RB, PNMA2, MEN1, NPY, DIPK1A, TSPYL5, FHL1, H1-0, TSPAN7, FABP7, DNTT, DDX10, TNNC2, TCL1A, CCL20, DLK1, TNNT1, MGAM,
KCNJ16, POSTN, SELENOW, CRYAB, PTP4A3, RAMP1, IFI6, DMAC2L, MLF1, PROM1, AOC1, KRT19, DES, FAR2, MYL1, CEBPG, ACTA1, CKM, CALB1, RCAN1, RETREG1, TTN, SCN3A, VNN1, ACTN2,
GNG7, AKAP8L, TIMM9, RRAGD, TNNI2, SLC4A4, AK4, LAT2, CRYM, MYL6B, ICAM2, NCAM1, POLR1D, SLN, BEX1, QRSL1, PRDX4, COCH, MYBPC1, KHDRBS3, CTSH, GRWD1, UBE2S, HMGCS1, STK24,
GYPC, PTN, BIN1, MYOT, PEG10, HLA-B, ISG20, RAG1, MYL2, STAG3, REEP1, PLAAT1, ENPEP, STK32B, FABP6, PDLIM3, MAGEH1, MXRA7, KLHL41, SLC67A1, ECM1, EIF5A, MRPL23, SNCA, WFDC2,
H2BC12, CA12, NT5E, GSTP1, ZNF593, MRPL40, ZBTB18, CD79B, LIF, PIN1, GUK1, HPRT1, ASCL1, SPATS2L, SLCO4C1, YBX3, CASP2, IFRD2, RORA, TRIM13, CCND2, MDK, CLDN7, TESC, PLEKHB1,
TUBB2A, UQCRFS1, CIT, RTN2, ERCC1, PCOLCE2, PSMB8, SLC3A1, LTF, POLR2I, UGCG, CSRP3, DHDDS, MSMO1, SLC2A5, PRMT1, RNF141, OLFML3, CYP46A1, SINHCAF, MYH2, PDZK1, DDX39A, CIAO3, TNIK,
PPP2R3C, AGAP1, TMEM176A, NPRL2, AHCY, SYNE3, FLI1, ERAP2, HERC5, IL6R, TUBA4A, BBOX1, CYRIA, ARMCX1, TLK2, SIGIRR, AGT, MYH3, ITM2C, MYL11, APBB1IP, CACNA2D2, ACTC1, ST8SIA4, HDDC2,
GLB1L2, CD52, MGP, PLPP3, PRSS8, CGGBP1, TGFA, NDUFB7, GPRC5B, AP1S2, PPP1R16B, NR0B1, COX6A2, CXCL12, CYB561, TPM3, TCL1B, RFC2, NOVA1, SMCO4, SLC1A1, KLF6, PSMB9, TENM1, PCLO,
NECTIN3, MAP2K2, THBS4, COBL, EIF4E2, PYCARD, TEX10, ETFB, GCNT3, ACE2, LSM5, PEPD, TSPOAP1, EGR3, THOC7, CPE, EAF2, IGF2BP3, MKI67, BUD31, HNRNPL, CHN2, GOLT1B, LGALS4, TMEM38B,
SERHL2, LRIG1, CRYL1, RNF128, PDE4B, GRB14, CREB3L1, VPS51, CHI3L2, CHODL, RASGRP2, GPX3, LPCAT1, USP18, ATP2A1, SST, STK39, FLNC, LGALS2, FBXW7, PITX3, FXYD2, TMEM87A, MME, ODC1
